Organism: Homo sapiens
Source: Harmonizome dataset Tahoe Therapeutics Tahoe 100M Perturbation Atlas
Set type: drug perturbation
Association: gene-drug perturbation associations by differential expression of gene following drug perturbation
Measurement: gene expression by RNA-seq

Increased expression (100):
PALM2AKAP2, TMSB10, MACF1, ITGA2, ANGPTL4, SLC38A2, IGFBP3, CD44, FNDC3B, ERO1A, ELL2, VIM, TRIO, BASP1, FMNL2, MT2A, KCNMA1, ZBTB20, RORA, LDHA, SEMA3A, ACTN1, ERRFI1, UGCG, GPC6,
PITPNC1, LOC112694756, NDRG1, BTG1, ETS1, NSD1, HSP90AA1, DNER, PLOD2, MAP3K5, RPS12, CRIM1, RNASEH2A, MTHFD1L, PGK1, RTN4, KLF6, CDCP1, SLMAP, ANO6, EIF4G2, ARHGEF12, MAP3K2, TM4SF1, FLNB,
ACTG1, CAVIN1, PRSS23, UACA, BICD1, RNF24, RASAL2, PBX3, UBXN4, DARS1, JMJD1C, SRGAP1, NEDD4, TXNIP, MSN, ARHGAP21, DERA, CCDC88A, CCDC174, BCAR3, HERC4, NT5E, KIF5B, EGR1, TIMP1,
SEC62, AXL, WFDC10B, ITGA3, ASAP1, PODXL, ATRX, RAB27B, OSBPL8, AREG, LIMA1, KIAA1549L, SRRM1, SMAD3, RDX, PLEK2, CEP112, EIF5, WSB1, RHOBTB3, ATF4, DOCK7, DOCK5, TTC19, UBE3A

Decreased expression (100):
- PTMA (prothymosin alpha)
- TAF1D (TATA-box binding protein associated factor, RNA polymerase I subunit D)
- GAPDH (glyceraldehyde-3-phosphate dehydrogenase)
- UBC (ubiquitin C)
- GNAS (GNAS complex locus)
- ZC3HAV1 (zinc finger CCCH-type containing, antiviral 1)
- POLR2A (RNA polymerase II subunit A)
- HNRNPA2B1 (heterogeneous nuclear ribonucleoprotein A2/B1)
- HNRNPC (heterogeneous nuclear ribonucleoprotein C)
- TPT1 (tumor protein, translationally-controlled 1)
- SPAG9 (sperm associated antigen 9)
- RBM39 (RNA binding motif protein 39)
- CANX (calnexin)
- NUP58 (nucleoporin 58)
- PJA2 (praja ring finger ubiquitin ligase 2)
- CALU (calumenin)
- ANKHD1 (ankyrin repeat and KH domain containing 1)
- PABPC1 (poly(A) binding protein cytoplasmic 1)
- NPM1 (nucleophosmin 1)
- EEF2 (eukaryotic translation elongation factor 2)
- PHIP (PHIP subunit of CUL4-Ring ligase complex)
- INTS6 (integrator complex subunit 6)
- VPS13A (vacuolar protein sorting 13 homolog A)
- IFIT2 (interferon induced protein with tetratricopeptide repeats 2)
- OASL (2'-5'-oligoadenylate synthetase like)
- RPL27A (ribosomal protein L27a)
- TOP2A (DNA topoisomerase II alpha)
- HSPA5 (heat shock protein family A (Hsp70) member 5)
- RPS27A (ribosomal protein S27a)
- TPX2 (TPX2 microtubule nucleation factor)
- SRPK2 (SRSF protein kinase 2)
- RPS8 (ribosomal protein S8)
- WDR45B (WD repeat domain 45B)
- GBE1 (1,4-alpha-glucan branching enzyme 1)
- BIRC3 (baculoviral IAP repeat containing 3)
- SAFB (scaffold attachment factor B)
- DEK (DEK proto-oncogene)
- DYNC1H1 (dynein cytoplasmic 1 heavy chain 1)
- AGAP1 (ArfGAP with GTPase domain, ankyrin repeat and PH domain 1)
- HIVEP2 (HIVEP zinc finger 2)
- IFIT3 (interferon induced protein with tetratricopeptide repeats 3)
- UBR4 (ubiquitin protein ligase E3 component n-recognin 4)
- ANKRD11 (ankyrin repeat domain 11)
- WAC (WW domain containing adaptor with coiled-coil)
- EXOC6B (exocyst complex component 6B)
- ZSWIM6 (zinc finger SWIM-type containing 6)
- EIF2S2 (eukaryotic translation initiation factor 2 subunit beta)
- USP15 (ubiquitin specific peptidase 15)
- ANKRD28 (ankyrin repeat domain 28)
- CHD1 (chromodomain helicase DNA binding protein 1)
- SCFD1 (sec1 family domain containing 1)
- CLIC4 (CLIC family member 4)
- AP2B1 (adaptor related protein complex 2 subunit beta 1)
- DLG1 (discs large MAGUK scaffold protein 1)
- SPTAN1 (spectrin alpha, non-erythrocytic 1)
- DIAPH3 (diaphanous related formin 3)
- ADIPOR2 (adiponectin receptor 2)
- AP3B1 (adaptor related protein complex 3 subunit beta 1)
- NAA35 (N-alpha-acetyltransferase 35, NatC auxiliary subunit)
- TM9SF3 (transmembrane 9 superfamily member 3)
- KIF4A (kinesin family member 4A)
- S100A9 (S100 calcium binding protein A9)
- SNX14 (sorting nexin 14)
- TAF1 (TATA-box binding protein associated factor 1)
- SPDYA (speedy/RINGO cell cycle regulator family member A)
- CHSY1 (chondroitin sulfate synthase 1)
- RPL37 (ribosomal protein L37)
- RABGAP1 (RAB GTPase activating protein 1)
- RALY (RALY heterogeneous nuclear ribonucleoprotein)
- NAMPT (nicotinamide phosphoribosyltransferase)
- DYRK1A (dual specificity tyrosine phosphorylation regulated kinase 1A)
- TRIM37 (tripartite motif containing 37)
- DDX46 (DEAD-box helicase 46)
- RPL19 (ribosomal protein L19)
- PRKDC (protein kinase, DNA-activated, catalytic subunit)
- DSCAM (DS cell adhesion molecule)
- PCBP2 (poly(rC) binding protein 2)
- MARCHF6 (membrane associated ring-CH-type finger 6)
- GLS2 (glutaminase 2)
- CEP250 (centrosomal protein 250)
- NUP160 (nucleoporin 160)
- PEAK1 (pseudopodium enriched atypical kinase 1)
- RPL5 (ribosomal protein L5)
- HNRNPH1 (heterogeneous nuclear ribonucleoprotein H1)
- GOLGA3 (golgin A3)
- TOP2B (DNA topoisomerase II beta)
- CELF1 (CUGBP Elav-like family member 1)
- VDAC1 (voltage dependent anion channel 1)
- DNAJC5 (DnaJ heat shock protein family (Hsp40) member C5)
- HUWE1 (HECT, UBA and WWE domain containing E3 ubiquitin protein ligase 1)
- UBE2K (ubiquitin conjugating enzyme E2 K)
- SMARCA5 (SNF2 related chromatin remodeling ATPase 5)
- ARPC2 (actin related protein 2/3 complex subunit 2)
- ASH1L (ASH1 like histone lysine methyltransferase)
- RNF111 (ring finger protein 111)
- RPL37A (ribosomal protein L37a)
- IFIH1 (interferon induced with helicase C domain 1)
- SUN1 (Sad1 and UNC84 domain containing 1)
- RIGI (RNA sensor RIG-I)
- FBXO34 (F-box protein 34)

Set: 18β-Glycyrrhetinic acid_SW 1271
18β-Glycyrrhetinic acid perturbation in SW 1271 cell line (Tahoe Therapeutics)
